Organism: Homo sapiens
Source: Harmonizome dataset LINCS L1000 CMAP CRISPR Knockout Consensus Signatures
Set type: gene perturbation
Association: gene-gene associations by differential expression of gene A following perturbation of gene B
Measurement: gene expression by L1000 assay

Increased expression (249):
S100P, GPRC5A, IFI27, LCN2, ISG20, ATF3, KRT14, SERPINB2, CXCL8, HSPB1, CRYAB, KYNU, CHAC1, XIC, BIRC3, CARMIL1, CCNA2, GPNMB, CALB1, PI3, AQP3, KRT6A, ARPP19, HMOX1, SAT1,
MT1X, S100A7, PLK2, DDIT3, KRT81, IGF1R, BIK, GADD45A, CXCL5, BAMBI, TNFAIP3, ADD3, MAP1LC3B, ANXA1, RELB, ADM, TIPARP, NAT1, TGFA, HSPH1, PAN2, BTG1, RAB29, KLHL24, HSPA1A,
AKR1B10, H2AC6, CXCL1, TCN1, S100A10, INHBA, CDKN1A, OLFML2A, HSPA2, SLC3A2, H2BC5, CSRP2, TFPI2, KLF2, ATP6V1C1, UPP1, TUFT1, CSTA, NUDT9, C1S, RRAGD, SLC38A1, DNAJB9, PDZK1IP1, PIK3IP1,
DNAJB2, KRT13, LBH, CNOT4, SPRR2B, RCAN1, MBNL2, KRT5, ITGB4, CST1, SLC7A5, GPX2, PALLD, BMP4, IKBKE, RALA, POU2AF1, MT1G, GPR137B, CD9, MAL, HSPA6, ITGAV, NMRK1, RTCA,
DUSP5, VNN1, CMAHP, TPD52, SPRR3, MT1F, CLTB, CD27, C3orf52, IGF2BP2, SAMD9, AOC1, KLF6, SLPI, INPP4B, THBD, KRT17, CD79A, HERPUD1, TSC22D1, EVI2A, PARP12, NDRG1, CTSD, CFB,
NEAT1, RIPK2, CLEC2B, GATA6, ASAP2, SPRR1B, SDC4, RRAGC, ASS1, TSPAN1, ATF4, KRT6B, SPINK1, ATP2B1, NIBAN1, TNFSF10, AEBP1, AIM2, MAP4K4, CITED2, DKK1, SMPDL3A, DNAJC1, MT1HL1, KLK10,
SULT1C2, LYPLA1, HSP90AA1, FOS, FEM1C, NFIL3, HDAC9, MT1H, ATP6V1H, ZNHIT6, SPATS2L, ADA, SNAPC1, ASNS, OPTN, GCNT3, PRSS8, KDM6A, CST4, CA12, PTGES, SDCBP, KRT16, NUPR1, CCNG2,
SLC39A8, DPEP1, PTP4A1, PPP1R15A, RHCG, JAG1, KLF5, ABI1, CXCL3, TMBIM1, VCAM1, ELF1, CFDP1, HTRA1, DAXX, LIMK2, PFDN6, ITCH, RAB9A, CSGALNACT1, METRN, COL11A1, CFD, ACP5, MCUR1,
TXNDC9, PMEPA1, TARS1, FN1, DUSP10, INAVA, MAFB, NTRK2, SPRR1A, TRIM29, GARS1, REG1A, ARL8B, PLAU, ARHGEF2, CCL5, IL18, JCHAIN, C1GALT1, GGT1, MYO5A, SQSTM1, CEMIP, MTIF2, ABHD4,
ARHGAP15, EIF5A, CCN2, TFDP2, KRT19, MS4A1, ANXA2P2, ZNF706, HMGA1, GAS7, ACKR3, OGA, GLRX, SP100, ZNF281, BAX, DIPK1A, LITAF, GZMA, OARD1, RBM34, PTPRCAP, IER3, GEM

Decreased expression (250):
RPS4Y1, TMSB15A, SLC5A6, PRDX2, HOPX, CHI3L1, WDR7, GSTT1, KIF20A, EGR2, ARID4A, CEBPA, FIS1, H2AX, SRGN, NCAPD3, ANP32E, DLK1, FXYD6, FASN, SPP1, BIRC5, GOLM1, FKBP14, STAT3,
DNAJA3, NEFH, NR2F1, DPYSL3, ADO, RPL10, POLR2L, A2M, SFTPA2, SOX11, LSM5, HMG20B, SSBP2, LEPR, CDC20, FOXM1, HMGB3, LRIG1, HBB, ALDOC, ALDH1A2, IMPA2, PBX1, HOXB2, DCHS1,
CUX2, SCGB2A1, SLC37A4, P4HB, ALDH3A2, PDGFD, TRMT5, LY6E, PCSK1, PCNA, SPON1, SNCA, ANPEP, PGD, AKR7A2, ECHDC3, SLIT2, OLFM1, ASF1B, OGFOD3, UNC13B, FOCAD, NUSAP1, GSTA4, TUBB4B,
SORL1, PCK1, ILK, LDOC1, LMNB2, SIRT3, CD200, CDKN2C, IL13RA2, MTMR11, NNMT, KIF4A, RNF130, GNAS, REEP1, PRC1, SEMA3C, NPTX2, EPAS1, NES, NRGN, IRF8, EXPH5, NID1, KDM5D,
PDGFC, PHACTR2, KCNK3, SUCLG2, ADGRL2, MCM5, INSM1, SNRPA, IL27RA, SELENOP, MANSC1, GRP, FBL, RNASE1, NFE2, CDC42EP4, PLPP3, HYOU1, LIG1, KIF18B, SLC27A3, AKAP7, AMPH, MSX1, SRPRA,
RTL8C, TFF3, ACSL1, TPX2, DIRAS3, MCM6, NDUFA3, HNMT, GFOD3P, HSD11B1, GINS1, ASPM, DHCR7, SLC25A6, DCXR, DLGAP5, MTHFD1, GTSE1, EGR3, CADPS2, CENPF, APLP2, NT5DC2, HMBS, CDO1,
RXRA, ICMT, THYN1, ELAPOR1, XPO7, BCHE, ZWINT, PRPF8, ACAD8, GRIA2, ITGA4, RAB40B, PSRC1, LGR4, SNRPB, RRM1, TYROBP, GUSBP3, NDUFB6, FAM30A, POLE2, RANBP1, TIMELESS, CDCA3, SCGB1D2,
CD320, TTC39A, PBX3, DPAGT1, CDC45, LPCAT1, ITSN1, IGFBP5, TACC3, KCNN2, SLC24A3, ESPL1, MCM3, AMH, EIF1AY, JADE2, SETBP1, PLK1, SKP2, ID2, ITGB2, DTYMK, HDHD5, PIAS3, GAL,
IGF1, ID1, NPY, GUSB, SFTPC, ELOVL5, CAMK1, C4BPA, MCM2, EIF2AK2, DESI1, NCKIPSD, LAPTM5, CYP1A2, FANCG, MEIS2, PPA2, TUSC3, GINS2, NSD2, NCAPG2, MSANTD2, CMTM6, TLCD3A, TRIP13,
RPA1, NUDT11, CAND2, NQO2, PTPRE, PAFAH1B3, PLS1, TYMS, RAF1, OLFM4, PCLAF, CARTPT, HELLS, MPZL2, SLITRK5, PTGER3, PDLIM3, IGFBP3, FCER2, KIF15, GPR37, P4HTM, FUT1, SETMAR, FMO2

Gene list: EFHD2
EF-hand domain family, member D2.  (NCBI Entrez Gene Database, 79180)
Link: https://ncbi.nlm.nih.gov/gene/79180
